Organism: Homo sapiens
Source: Enrichr library LINCS L1000 Chem Pert
Set type: genes differentially expressed after treatment with a drug or compound
Resource: https://clue.io/

Up-regulated or higher (39):
ABCC3 ADH5 ARHGAP28 ARID4B ASPN C5 CASP10 CCZ1 COPZ2 DSG2 ECEL1 EDA FAM120A FBXO11 GDI2 IDH2 JPT2 MROH9 PLP1 PLS3 PLXDC1 PLXNA1 PLXNB1 PODXL POP5
RFPL2 RFX1 RNASEH2A RPL31 SIKE1 SLC22A1 SLC30A10 SLC38A6 SLC3A2 SPPL2B SQLE SRC SRGN SSTR3

Down-regulated or lower (22):
NRP1 NALF2 EED ASGR1 SINHCAF IER3IP1 KEAP1 CA6 C11orf71 NR4A3 ASB8 AFF1 TUBB6 C1orf21 RAI14 GINS2 AKAP13 ATP9A WASHC3 RRAGA HTR3A UGDH

Set: CPC006 HCC515 6H-BRD-K59962020-10.0
